Organism: Homo sapiens
Source: Harmonizome dataset Tahoe Therapeutics Tahoe 100M Perturbation Atlas
Set type: drug perturbation
Association: gene-drug perturbation associations by differential expression of gene following drug perturbation
Measurement: gene expression by RNA-seq

Increased expression (100):
- ERO1A (endoplasmic reticulum oxidoreductase 1 alpha)
- RPS3 (ribosomal protein S3)
- TMSB10 (thymosin beta 10)
- GAPDH (glyceraldehyde-3-phosphate dehydrogenase)
- LDHA (lactate dehydrogenase A)
- PTMA (prothymosin alpha)
- CST3 (cystatin C)
- FAM13A (family with sequence similarity 13 member A)
- PRRC2C (proline rich coiled-coil 2C)
- FTL (ferritin light chain)
- ARRDC3 (arrestin domain containing 3)
- RPL37A (ribosomal protein L37a)
- LAMB3 (laminin subunit beta 3)
- ACTG1 (actin gamma 1)
- LAMC2 (laminin subunit gamma 2)
- PKM (pyruvate kinase M1/2)
- TPT1 (tumor protein, translationally-controlled 1)
- RPS12 (ribosomal protein S12)
- KRT18 (keratin 18)
- NDRG1 (N-myc downstream regulated 1)
- MKI67 (marker of proliferation Ki-67)
- VEGFA (vascular endothelial growth factor A)
- H1-0 (H1.0 linker histone)
- GPRC5A (G protein-coupled receptor class C group 5 member A)
- HLA-B (major histocompatibility complex, class I, B)
- FTH1 (ferritin heavy chain 1)
- S100A10 (S100 calcium binding protein A10)
- GNPDA1 (glucosamine-6-phosphate deaminase 1)
- RPS17 (ribosomal protein S17)
- SRRM2 (serine/arginine repetitive matrix 2)
- BHLHE40 (basic helix-loop-helix family member e40)
- SEC61G (SEC61 translocon subunit gamma)
- CAV1 (caveolin 1)
- RACK1 (receptor for activated C kinase 1)
- UBE2D3 (ubiquitin conjugating enzyme E2 D3)
- STC1 (stanniocalcin 1)
- RPL31 (ribosomal protein L31)
- HOOK2 (hook microtubule tethering protein 2)
- EEF2 (eukaryotic translation elongation factor 2)
- NGLY1 (N-glycanase 1)
- PGK1 (phosphoglycerate kinase 1)
- P4HA1 (prolyl 4-hydroxylase subunit alpha 1)
- PDIA6 (protein disulfide isomerase family A member 6)
- SEMA4B (semaphorin 4B)
- ATP1B1 (ATPase Na+/K+ transporting subunit beta 1)
- CEACAM5 (CEA cell adhesion molecule 5)
- S100P (S100 calcium binding protein P)
- HSPA8 (heat shock protein family A (Hsp70) member 8)
- RPL34 (ribosomal protein L34)
- ENO1 (enolase 1)
- PPFIA1 (PPFI scaffold protein A1)
- DSPP (dentin sialophosphoprotein)
- RPS6 (ribosomal protein S6)
- RPL30 (ribosomal protein L30)
- RPS8 (ribosomal protein S8)
- RPL11 (ribosomal protein L11)
- B2M (beta-2-microglobulin)
- RPL7 (ribosomal protein L7)
- ERRFI1 (ERBB receptor feedback inhibitor 1)
- BZW1 (basic leucine zipper and W2 domains 1)
- HILPDA (hypoxia inducible lipid droplet associated)
- DDIT4 (DNA damage inducible transcript 4)
- LRRFIP1 (LRR binding FLII interacting protein 1)
- MXI1 (MAX interactor 1, dimerization protein)
- S100A6 (S100 calcium binding protein A6)
- SQSTM1 (sequestosome 1)
- PABPC1 (poly(A) binding protein cytoplasmic 1)
- CSTB (cystatin B)
- KCMF1 (potassium channel modulatory factor 1)
- SREBF2 (sterol regulatory element binding transcription factor 2)
- RPS2 (ribosomal protein S2)
- NAMPT (nicotinamide phosphoribosyltransferase)
- CSDE1 (cold shock domain containing E1)
- RPS27A (ribosomal protein S27a)
- HNRNPU (heterogeneous nuclear ribonucleoprotein U)
- NACA (nascent polypeptide associated complex subunit alpha)
- PLEC (plectin)
- RPL23 (ribosomal protein L23)
- CYP24A1 (cytochrome P450 family 24 subfamily A member 1)
- POFUT4 (protein O-fucosyltransferase 4)
- ANXA1 (annexin A1)
- IFI6 (interferon alpha inducible protein 6)
- HDLBP (high density lipoprotein binding protein)
- MATR3 (matrin 3)
- RPL17-C18orf32 (RPL17-C18orf32 readthrough)
- MYL12A (myosin light chain 12A)
- EIF4B (eukaryotic translation initiation factor 4B)
- RPL26 (ribosomal protein L26)
- SERPINB1 (serpin family B member 1)
- SF3B1 (splicing factor 3b subunit 1)
- RPS25 (ribosomal protein S25)
- SLC25A37 (solute carrier family 25 member 37)
- MYH9 (myosin heavy chain 9)
- CTTN (cortactin)
- P4HB (prolyl 4-hydroxylase subunit beta)
- EIF1 (eukaryotic translation initiation factor 1)
- IFNGR2 (interferon gamma receptor 2)
- BRWD3 (bromodomain and WD repeat domain containing 3)
- ZMYND8 (zinc finger MYND-type containing 8)
- RPS29 (ribosomal protein S29)

Decreased expression (100):
THSD4, ASPH, GRAMD1B, MYOF, JMJD1C, TXNRD1, NABP1, FNDC3B, PHLDA1, INTS6, HERC4, OSMR, AGAP1, LRBA, SEMA3C, PDLIM5, ZNF638, MCTP1, DOCK5, PM20D1, SMYD3, TMTC2, IMMP2L, USP34, MCL1,
SLC7A11, GPC6, CD55, VPS13B, ZSWIM6, LRP12, SAMD4A, ABL2, PDE4D, RIMS2, VCL, EFNA5, PHLDB2, UGGT2, VMP1, ARB2A, RAD51B, TSC22D2, CCNL1, DSCAM, ZBTB20, EIF4G3, SUMF1, EXT1, LRP1B,
RAPGEF2, NEDD4L, ATP2A2, BRIP1, KDM4C, PTK2, NCOA2, SOD2, LGALS12, TAS2R14, MAP7, MAML3, FAF1, GPHN, CCSER1, ZC3H12B, VTI1A, SHTN1, RALGAPA1, ERBIN, RTN4, DLG1, MBD5, LOC112694756, TOP1,
FOXP1, FNIP1, RALGAPA2, RABGAP1L, HECTD1, PTEN, RERE, DIP2B, HIVEP2, CNOT1, CCDC91, FBXO11, SLTM, BLZF1, NBAS, ITPR2, FRYL, PTPRD, TANC2, SUCLG2, ASAP1, ANKRD17, TBC1D5, DST, AEBP2

Gene set: Cilostazol_NCI-H1573
Cilostazol perturbation in NCI-H1573 cell line (Tahoe Therapeutics)
